Organism: Homo sapiens
Source: Harmonizome dataset LINCS L1000 CMAP Signatures of Differentially Expressed Genes for Small Molecules
Set type: small molecule perturbation
Association: gene-small molecule associations by differential expression of gene following small molecule perturbation
Measurement: gene expression by L1000 assay

Increased expression (148):
- LAMP5 (lysosome associated membrane protein 5)
- PRSS21 (serine protease 21)
- MCL1 (MCL1 apoptosis regulator, BCL2 family member)
- KLK5 (kallikrein related peptidase 5)
- TIPARP (TCDD inducible poly(ADP-ribose) polymerase)
- INHBA (inhibin subunit beta A)
- RPL10 (ribosomal protein L10)
- ZBED2 (zinc finger BED-type containing 2)
- XIST (X inactive specific transcript)
- OXSR1 (oxidative stress responsive kinase 1)
- RABGGTB (Rab geranylgeranyltransferase subunit beta)
- PLK2 (polo like kinase 2)
- ADAMTS1 (ADAM metallopeptidase with thrombospondin type 1 motif 1)
- ATP1B1 (ATPase Na+/K+ transporting subunit beta 1)
- OGA (O-GlcNAcase)
- NFATC1 (nuclear factor of activated T cells 1)
- NDRG1 (N-myc downstream regulated 1)
- UGCG (UDP-glucose ceramide glucosyltransferase)
- CSRP2 (cysteine and glycine rich protein 2)
- KDM3A (lysine demethylase 3A)
- PTBP2 (polypyrimidine tract binding protein 2)
- FPGS (folylpolyglutamate synthase)
- PLAGL1 (PLAG1 like zinc finger 1)
- HMGCS1 (3-hydroxy-3-methylglutaryl-CoA synthase 1)
- CDK17 (cyclin dependent kinase 17)
- ARPP19 (cAMP regulated phosphoprotein 19)
- BTG2 (BTG anti-proliferation factor 2)
- IRF1 (interferon regulatory factor 1)
- CYP27B1 (cytochrome P450 family 27 subfamily B member 1)
- ATF3 (activating transcription factor 3)
- THBS1 (thrombospondin 1)
- KLF6 (KLF transcription factor 6)
- CCN1 (cellular communication network factor 1)
- INSIG1 (insulin induced gene 1)
- DUSP6 (dual specificity phosphatase 6)
- GADD45A (growth arrest and DNA damage inducible alpha)
- ABAT (4-aminobutyrate aminotransferase)
- IER3 (immediate early response 3)
- KLHL7 (kelch like family member 7)
- ZNF586 (zinc finger protein 586)
- PPP1R15A (protein phosphatase 1 regulatory subunit 15A)
- RECK (reversion inducing cysteine rich protein with kazal motifs)
- TFRC (transferrin receptor)
- NUP58 (nucleoporin 58)
- TAF1D (TATA-box binding protein associated factor, RNA polymerase I subunit D)
- ZFP36 (ZFP36 zinc finger CCCH-type)
- WSB1 (WD repeat and SOCS box containing 1)
- RPL17 (ribosomal protein L17)
- PCBP2 (poly(rC) binding protein 2)
- FKBP14 (FKBP prolyl isomerase 14)
- SLC2A3 (solute carrier family 2 member 3)
- OLFML2A (olfactomedin like 2A)
- DUSP1 (dual specificity phosphatase 1)
- MAN1A1 (mannosidase alpha class 1A member 1)
- JUNB (JunB proto-oncogene, AP-1 transcription factor subunit)
- CYP1A2 (cytochrome P450 family 1 subfamily A member 2)
- DLC1 (DLC1 Rho GTPase activating protein)
- NRG1 (neuregulin 1)
- SFRP1 (secreted frizzled related protein 1)
- PELI2 (pellino E3 ubiquitin protein ligase family member 2)
- FOSB (FosB proto-oncogene, AP-1 transcription factor subunit)
- TXNL4B (thioredoxin like 4B)
- TRH (thyrotropin releasing hormone)
- GADD45B (growth arrest and DNA damage inducible beta)
- GSTM3 (glutathione S-transferase mu 3)
- EIF4A1 (eukaryotic translation initiation factor 4A1)
- TNFRSF12A (TNF receptor superfamily member 12A)
- SPAG9 (sperm associated antigen 9)
- MAFF (MAF bZIP transcription factor F)
- MMP9 (matrix metallopeptidase 9)
- STOM (stomatin)
- AKAP9 (A-kinase anchoring protein 9)
- GABPB1 (GA binding protein transcription factor subunit beta 1)
- SRRM2 (serine/arginine repetitive matrix 2)
- ADM (adrenomedullin)
- CITED2 (Cbp/p300 interacting transactivator with ED-rich tail 2)
- NR4A1 (nuclear receptor subfamily 4 group A member 1)
- FOS (Fos proto-oncogene, AP-1 transcription factor subunit)
- TSC22D2 (TSC22 domain family member 2)
- PCK1 (phosphoenolpyruvate carboxykinase 1)
- RSRC2 (arginine and serine rich coiled-coil 2)
- DDIT3 (DNA damage inducible transcript 3)
- SMAD3 (SMAD family member 3)
- ZNF430 (zinc finger protein 430)
- SMURF2 (SMAD specific E3 ubiquitin protein ligase 2)
- KLF7 (KLF transcription factor 7)
- ALOX15B (arachidonate 15-lipoxygenase type B)
- EGR3 (early growth response 3)
- RIOK3 (RIO kinase 3)
- TUFT1 (tuftelin 1)
- NACA (nascent polypeptide associated complex subunit alpha)
- CKS2 (CDC28 protein kinase regulatory subunit 2)
- ZSCAN18 (zinc finger and SCAN domain containing 18)
- SINHCAF (SIN3-HDAC complex associated factor)
- CSGALNACT2 (chondroitin sulfate N-acetylgalactosaminyltransferase 2)
- MT1E (metallothionein 1E)
- MARCHF6 (membrane associated ring-CH-type finger 6)
- PMAIP1 (phorbol-12-myristate-13-acetate-induced protein 1)
- SAT1 (spermidine/spermine N1-acetyltransferase 1)
- KLHL24 (kelch like family member 24)
- CYLD (CYLD lysine 63 deubiquitinase)
- CCNL1 (cyclin L1)
- PFKFB3 (6-phosphofructo-2-kinase/fructose-2,6-biphosphatase 3)
- DUSP5 (dual specificity phosphatase 5)
- RRP12 (ribosomal RNA processing 12 homolog)
- SERPINB2 (serpin family B member 2)
- KDM6B (lysine demethylase 6B)
- NEFM (neurofilament medium chain)
- IFRD1 (interferon related developmental regulator 1)
- CCN2 (cellular communication network factor 2)
- RYBP (RING1 and YY1 binding protein)
- ATP6V1D (ATPase H+ transporting V1 subunit D)
- H1-0 (H1.0 linker histone)
- RELB (RELB proto-oncogene, NF-kB subunit)
- 1060P11.3
- JUN (Jun proto-oncogene, AP-1 transcription factor subunit)
- SRSF10 (serine and arginine rich splicing factor 10)
- CD55 (CD55 molecule (Cromer blood group))
- OPHN1 (oligophrenin 1)
- JUND (JunD proto-oncogene, AP-1 transcription factor subunit)
- EIF1 (eukaryotic translation initiation factor 1)
- IER2 (immediate early response 2)
- RHOB (ras homolog family member B)
- KCNJ15 (potassium inwardly rectifying channel subfamily J member 15)
- HBP1 (HMG-box transcription factor 1)
- GNAS (GNAS complex locus)
- DMTF1 (cyclin D binding myb like transcription factor 1)
- MXRA5 (matrix remodeling associated 5)
- RGS2 (regulator of G protein signaling 2)
- RGS16 (regulator of G protein signaling 16)
- TRA2A (transformer 2 alpha homolog)
- NEAT1 (nuclear paraspeckle assembly transcript 1)
- KRAS (KRas proto-oncogene, GTPase)
- FNBP1L (formin binding protein 1 like)
- TNFAIP3 (TNF alpha induced protein 3)
- NFKBIA (NFKB inhibitor alpha)
- MN1 (MN1 proto-oncogene, transcriptional regulator)
- HNRNPDL (heterogeneous nuclear ribonucleoprotein D like)
- EMP1 (epithelial membrane protein 1)
- EGR1 (early growth response 1)
- EZR (ezrin)
- HES1 (hes family bHLH transcription factor 1)
- AKAP8L (A-kinase anchoring protein 8 like)
- KDM5B (lysine demethylase 5B)
- NPIPB3 (nuclear pore complex interacting protein family member B3)
- HNRNPD (heterogeneous nuclear ribonucleoprotein D)
- SCD5 (stearoyl-CoA desaturase 5)
- PIM1 (Pim-1 proto-oncogene, serine/threonine kinase)

Decreased expression (105):
ADGRG2, ADO, AKR1B1, ANKRD10, ANXA4, ANXA6, APOBEC3G, ARL4C, ARPC5, ASF1A, ATMIN, C2orf68, C6orf62, CADPS2, CAPN2, CAV2, CBR1, CBR3, CBX1, CCNA2, CD58, CDKN1B, CEACAM6, CENPA, CLN5,
COL6A1, CSTF2T, CXCL5, CXCL6, DKK1, DPYSL2, DUSP4, DYNLL1, EIF5A, FANCF, FCGBP, GABRP, GAS2, GEMIN6, GPX2, HMGA2, HNRNPA0, HOXA5, HOXB7, HPGD, HSPA8, INTS3, IRAK3, JADE2, KCTD12,
KEAP1, LARP1, LCMT2, LDAH, LGALS1, MACF1, MARCKS, METTL13, MMP7, MTDH, MTMR2, MUC4, NACC2, NOL3, NPEPPS, NRN1, NUP50, NUP62, PIR, PLK1, PODXL, PPARG, PRPSAP1, PSCA, PTPRN2,
RAD54B, RNASE1, RPS4Y1, RRS1, SAP30, SLC7A11, SLF2, SMARCA2, SMARCAL1, SNX10, SORBS1, SPTSSA, SYNE3, TBC1D31, TBC1D4, TCN1, THAP11, THYN1, TOX3, TRIB2, TRIM14, TRMT1L, TSPAN8, TUBGCP3, TXNDC9,
VGLL4, WSB2, ZC3H4, ZFP64, ZMYND8

Gene set: BRD-A71459254_-666_A375_6.0_h_10.0_um
